# CRCGN008_HEPG2_24H:N17

Organism: Homo sapiens
Source: Harmonizome dataset Carcinogenome Chemical Perturbation Carcinogenicity Signatures
Set type: small molecule perturbation
Association: gene-small molecule perturbation associations by differential expression of gene following small molecule perturbation
Measurement: gene expression by L1000 assay

fluconazole 1.31 um perturbation at 24 h in HEPG2 (Carcinogenome)

Increased expression (31):
- P4HTM (prolyl 4-hydroxylase, transmembrane)
- TIAM1 (TIAM Rac1 associated GEF 1)
- AMDHD2 (amidohydrolase domain containing 2)
- E2F2 (E2F transcription factor 2)
- MYLK (myosin light chain kinase)
- RPL39L (ribosomal protein L39 like)
- SMIM40 (small integral membrane protein 40)
- DYNLT3 (dynein light chain Tctex-type 3)
- CBR3 (carbonyl reductase 3)
- CEP57 (centrosomal protein 57)
- IKZF1 (IKAROS family zinc finger 1)
- ARL4C (ARF like GTPase 4C)
- DNAJB2 (DnaJ heat shock protein family (Hsp40) member B2)
- NMU (neuromedin U)
- LOC122526780 (uncharacterized LOC122526780)
- GSTZ1 (glutathione S-transferase zeta 1)
- VPS28 (VPS28 subunit of ESCRT-I)
- SSBP2 (single stranded DNA binding protein 2)
- SATB1 (SATB homeobox 1)
- IKBKE (inhibitor of nuclear factor kappa B kinase subunit epsilon)
- TBP (TATA-box binding protein)
- JADE2 (jade family PHD finger 2)
- DALRD3 (DALR anticodon binding domain containing 3)
- BHLHE41 (basic helix-loop-helix family member e41)
- CD40 (CD40 molecule)
- MAPKAPK2 (MAPK activated protein kinase 2)
- NAALAD2 (N-acetylated alpha-linked acidic dipeptidase 2)
- PIK3C2B (phosphatidylinositol-4-phosphate 3-kinase catalytic subunit type 2 beta)
- MAGEA4 (MAGE family member A4)
- CBX7 (chromobox 7)
- S100A7 (S100 calcium binding protein A7)

Decreased expression (26):
- TARBP1 (tRNA guanosine 2 -O-methyltransferase TARBP1)
- SLC7A5 (solute carrier family 7 member 5)
- CD320 (CD320 molecule)
- GDF15 (growth differentiation factor 15)
- TRIB3 (tribbles pseudokinase 3)
- PCCB (propionyl-CoA carboxylase subunit beta)
- DNM1L (dynamin 1L)
- TIMM9 (translocase of inner mitochondrial membrane 9)
- ZMIZ1 (zinc finger MIZ-type containing 1)
- HLA-DMA (major histocompatibility complex, class II, DM alpha)
- MAPK13 (mitogen-activated protein kinase 13)
- RRP12 (ribosomal RNA processing 12 homolog)
- OXA1L (OXA1L mitochondrial inner membrane insertase)
- LSM5 (LSM5 homolog, U6 small nuclear RNA and mRNA degradation associated)
- ALDH1A1 (aldehyde dehydrogenase 1 family member A1)
- NRIP1 (nuclear receptor interacting protein 1)
- DNAJC15 (DnaJ heat shock protein family (Hsp40) member C15)
- P2RY2 (purinergic receptor P2Y2)
- CASP7 (caspase 7)
- NGRN (neugrin, neurite outgrowth associated)
- CCNB1 (cyclin B1)
- ZFHX3 (zinc finger homeobox 3)
- TXNRD1 (thioredoxin reductase 1)
- CCP110 (centriolar coiled-coil protein 110)
- ZC3H7A (zinc finger CCCH-type containing 7A)
- MAOA (monoamine oxidase A)
